Organism: Rattus norvegicus
Source: Enrichr library DrugMatrix
Set type: genes differentially expressed in rat or human cells and tissues after a compound
Resource: https://ntp.niehs.nih.gov/drugmatrix/

Up-regulated or higher (294):
Alpk3, Lzts2, Urgcp, Sgta, Atp5mc3, Vegfb, Adra1b, Clcn1, Nisch, Btbd10, Ppm1f, Git1, Pecr, Mypn, Psmc2, Faap24, Cbx6, Foxa3, Ndufa3, Fhl2, Crat, Banf1, Tjp1, Ppp2r1b, Cdip1,
Cryab, Plk2, Perp, Anp32e, Cspg4, Nptxr, Nipsnap1, Poglut3, Acadl, Kmt5a, Ucp2, RGD1561181, Itga7, Apoe, Snx3, Psmd2, Nnt, Ube2r2, Myh9, Ppp1ca, Cdv3l1, Ubqln4, Gpx3, Arhgdib, Serpini2,
Slc4a3, Ugp2, Cd36, Amfr, Inhbe, Popdc2, Sert1, Glod5, Pcyt1a, Anxa5, LOC100125365, Cep85, Sorbs1, Ppp1r18, Adora3, Hspb7, Kansl2, Tcf4, Klf9, Retsat, Cavin2, Phlda3, Ehd1, Myl3, Trim28,
Idh3g, Baat, Ptp4a3, Rai14, Kdelr1, Flna, Sdhd, Myh11, Rps15, Wbp2, Itgb1, Sorbs2, Icam1, Tuba1b, Usp28, Tpm2, Bhlhe41, Dram2, Zfp36l2, Ccl5, Etfb, Pts, Slc12a7, Tsc22d1, Ap2m1,
Rabl6, Aldh3a2, Serf2, Hspb8, Coa5, Polr2c, Fhl1, Baiap2, Dapk1, Ehd4, Trak2, Bach1, Mgp, Zeb1, Atp6v0e2, Sptbn1, Mat2b, Eef1b2, Egln1, Snx33, Clic5, Churc1, Clic4, Cox10, Ctsd,
Nr1d2, Herpud1, Ghdc, Ndufa10l1, Map2k5, Csrp3, Ttn, Vps51, Obscn, Ndufb7, Tnfsf12, Chst10, Arl6ip5, Slc48a1, Mfn2, Lamp1, Fth1, Hdac7, Bgn, Rpl39, Adam15, Rfx7, Tmed9, Plcg1, Mif,
Penk, Casq2, G0s2, Trim72, Tagln, Ldhb, P4hb, Tln1, Slain2, Mag, Phospho1, Dennd5a, Arhgap21, Cox6a2, Cox17, Cox18, Mylk3, Tacr1, Ccnd2, Dsp, Ciapin1, Kmt2b, Zfand6, Actn2, Lmcd1,
Uqcrh, Son, Mrps5, Isyna1, Itgb1bp2, Nr0b2, Rpl32, Slc6a8, Nfyc, Gabarap, Pde4dip, Atosb, Vps25, Dlat, Ep300, Ccng1, Psmd11, Gatad2b, Shmt2, Nr1h2, Txnip, Kcnt1, Rps3a, Csde1, Kcnk3,
Serping1, Slc25a3, Inpp5a, Jade1, Atp5mf, Pfdn1, Pnpla2, Rab11fip5, Ctdsp1, Atp5mc2, Numa1, Guk1, C1qc, Hipk2, Pdk2, Cnn1, Txn1, Tns1, Khdc4, Fam111a, Tpt1, Pcsk7, Csrp1, Pip5k1c, Tubb4b,
Cox5a, Hspb6, Capn15, Hrg, Jam2, Clic2, Ubr4, Vim, Adprhl1, Ppp1r9b, Nedd4, LOC690109, Dnaaf9, Mfge8, Med1, Tubb5, Lrp1, Mmrn2, Hltf, Clu, C17h6orf62-ps1, Pfkm, Pabir1, Ivns1abp, Mbd3,
Plxnb1, S100a4, Ldha, Tie1, Ctbp1, Scn1b, Folr1, R3hdm2, Ccr5, Numb, C1h11orf58, Aoc3, Glul, Thbs4, Shank3, Tfam, Cd63, Pfdn2, Pxmp4, Lamb2, Gstp1, Usp2, Parm1, Ndufs2, Rhoa,
Plin3, Map1a, Hand1, Adamtsl4, Dlc1, Nlgn2, Papss1, Nrbp1, Tmem256, Hadhb, Bag3, Rps17, Acadvl, Nol3, Ube2j2, Ergic1, Kcna2, Inha, Hmga2

Down-regulated or lower (305):
Abra, Acaa2, Acadm, Acat1, Acsl1, Acss2, Acta1, Acta2, Actr10, Adamts1, Afg3l2, Agrn, Akr1a1, Akr1b1, Akt1, Alas1, Alas2, Alkbh3, Ankrd10, Ankrd13c, Anxa1, Apln, Apoo, Arf4, Arl2bp,
Arl8b, Atf3, Atp2b1, Atp5f1a, Atp5f1c, Atp5f1d, Atp5pb, Atp5po, Bckdhb, Bmal1, Bri3, Btbd1, Btg2, Bud31, Bzw2, Calm2, Cav1, Cavin3, Ccdc141, Cd1d1, Cd48, Cd74, Cdc42, Cdc50a, Cdc5l,
Cdkn1a, Cebpd, Cfap20, Chchd3, Cisd1, Ckap5, Ckm, Clpx, Cltc, Cmbl, Cnn3, Col4a1, Col5a3, Col6a3, Commd8, Cops2, Cops4, Coq3, Coq7, Cox14, Cox7a2l, Cox7b, Cox8b, Cpd, Cpt1b,
Cpt2, Cs, Ctnnal1, Cul3, Cycs, Dab2ip, Decr1, Depp1, Dhrs7c, Dnpep, Doc2g, Dot1l, Dpagt1, Dync1i2, Dync1li2, Dyrk2, Eif4e, Eif5, Eln, Emc2, Enc1, Esd, Fabp4, Fahd2a, Fam120a,
Fam162a, Fblim1, Fbln5, Fbxw5, Fmc1, Fos, Fundc1, Gipc2, Gpc1, Grn, Grpel1, Gsta2, H1f0, Habp4, Hadh, Hdip1, Hibadh, Hikeshi, Hmgn1, Hopx, Hprt1, Hsbp1, Hspa4, Hspa5, Hspe1,
Htra1, Htra3, Igfbp5, Immt, Irf7, Itm2c, Kgd4, Pnp, Lage3, Lamtor2, Laptm4b, Ldhal1, Lias, Lsm5, Macrod1, Marchf6, Mcee, Mdh1, Mlip, Mpc1, Mrfap1, Mrpl11, Mrpl16, Mrpl28, Mrpl30,
Mrpl32, Mrpl41, Mrpl42, Mrpl43, Mrps12, Mrps14, Mrps23, Mrps25, Mrps30, Mrps35, Mrps7, Mrps9, Mtx2, Mxd4, Mybpc3, Ndufa5, Ndufb10, Ndufb11, Ndufb5, Ndufb8, Ndufs7, Ndufv2, Nexn, Nit2, Nme2,
Nrep, Nudt4, Osbpl9, Pacc1, Pacsin2, Paqr6, Pcbp1, Pdcd6, Pdia3, Pfdn5, Pgam1, Pgap6, Pgk1, Pgm5, Phb2, Phlda1, Pitpnb, Plec, Pln, Plpp3, Plpp7, Ppa1, Ppp1r14c, Ppp1r3c, Prph,
Psma4, Psma5, Psma6, Psmb3, Psmc5, Psme2, Ptgfrn, Ptpn11, Purb, Pxmp2, Rab11a, Raly, Ran, Rbbp7, Rbm18, Rbpms2, Rd3l, Retreg1, Rfwd3, Rhot1, Rnf7, Rpl12, Rpl23, Rpl6, Rps10,
Rps11, Rps19, Rps20, Rps6, Rrad, Rrp7a, Rsad2, Rtl8a, Rtn2, S100a16, Samm50, Sccpdh, Schip1, Scp2, Sdcbp, Sdhb, Selenof, Sesn1, Sgcb, Slc25a4, Slc35f5, Slc4a1ap, Smap2, Smpd1, Snapin,
Snn, Snrnp27, Snrpb, Snw1, Snx5, Sod2, Sox18, Sparc, Sparcl1, Spink8, St3gal6, Stmn1, Sub1, Synj2, Tagln2, Tbca, Tceal8, Tcp11l2, Tfrc, Timm10, Timm23, Timm8a1, Tmcc2, Tmed10, Tmed2,
Tmem11, Tmem126a, Tmem14c, Tmem38a, Tmem80, Tmod3, Tnni3, Tnni3k, Tpm1, Tpm4, Tppp3, Trim35, Tsc22d4, Tsen34, Tspan12, Tspan3, Ttc1, Ube2b, Ube2g2, Ube2l6, Ubl3, Uqcrc2, Vdac2, Vdac3, Vegfa,
Wbp1l, Wdr1, Xirp1, Ywhah, Zfp36l1

Gene list: Allylamine-75 mg/kg in Water-Rat-Heart-5d
